CRCGN015_HEPG2_48H:F18
Homo sapiens, Harmonizome dataset Carcinogenome Chemical Perturbation Carcinogenicity Signatures

oxymetholone 11.33 um perturbation at 48 h in HEPG2 (Carcinogenome)

Set type: small molecule perturbation
Association: gene-small molecule perturbation associations by differential expression of gene following small molecule perturbation
Measurement: gene expression by L1000 assay

Increased expression (20):
- RPP38 (ribonuclease P/MRP subunit p38)
- MAP7 (microtubule associated protein 7)
- ST3GAL5 (ST3 beta-galactoside alpha-2,3-sialyltransferase 5)
- RELB (RELB proto-oncogene, NF-kB subunit)
- CDC123 (cell division cycle 123)
- GAPDH (glyceraldehyde-3-phosphate dehydrogenase)
- HSPA14 (heat shock protein family A (Hsp70) member 14)
- AATF (apoptosis antagonizing transcription factor)
- TUBA1C (tubulin alpha 1c)
- BATF (basic leucine zipper ATF-like transcription factor)
- RPL7A (ribosomal protein L7a)
- TXNRD1 (thioredoxin reductase 1)
- RPL37 (ribosomal protein L37)
- TIPIN (TIMELESS interacting protein)
- RPL6 (ribosomal protein L6)
- RPL27A (ribosomal protein L27a)
- UGDH (UDP-glucose 6-dehydrogenase)
- RPLP0 (ribosomal protein lateral stalk subunit P0)
- RPLP1 (ribosomal protein lateral stalk subunit P1)
- UPF2 (UPF2 regulator of nonsense mediated mRNA decay)

Decreased expression (17):
- MT1X (metallothionein 1X)
- CXADR (CXADR cell adhesion molecule)
- DCK (deoxycytidine kinase)
- TES (testin LIM domain protein)
- ALDH7A1 (aldehyde dehydrogenase 7 family member A1)
- ERC2 (ELKS/RAB6-interacting/CAST family member 2)
- KIF20A (kinesin family member 20A)
- CSRP2 (cysteine and glycine rich protein 2)
- RAB3A (RAB3A, member RAS oncogene family)
- TM9SF3 (transmembrane 9 superfamily member 3)
- CLCNKB (chloride voltage-gated channel Kb)
- ANXA5 (annexin A5)
- EVI2B (ecotropic viral integration site 2B)
- LAPTM4A (lysosomal protein transmembrane 4 alpha)
- RLN1 (relaxin 1)
- APOH (apolipoprotein H)
- NEFL (neurofilament light chain)
